Dihydroartemisinin_COLO 205
Homo sapiens, Harmonizome dataset Tahoe Therapeutics Tahoe 100M Perturbation Atlas

Dihydroartemisinin perturbation in COLO 205 cell line (Tahoe Therapeutics)

Set type: drug perturbation
Association: gene-drug perturbation associations by differential expression of gene following drug perturbation
Measurement: gene expression by RNA-seq

Increased expression (100):
DSCAM, MACC1, CANX, MYH9, DNAJC15, CHST11, SPATA13, UBR2, ITGA6, LDHA, STK24, P4HA1, SNTB1, MBNL2, SPTBN1, SAMD4A, PADI1, HDLBP, ERBIN, RALGAPA2, ELF3, APP, TOP2A, EZR, BCLAF1,
RNF149, TRIM2, ATP2C2, ATP11A, PCK1, ARHGEF10L, OCLN, SYNE2, NKD1, RBM39, APLP2, ZKSCAN1, SREBF2, MSI2, EPHB2, CDHR2, RUNX1, EGLN3, HNRNPA1, MAP3K20, VEGFA, ST14, N4BP2L2, TUFT1, LRCH1,
EPS8, CTBP2, BICRAL, RPL3, DNM2, BACE2, FGD5, DSPP, MKI67, AHNAK, PPARGC1A, ERRFI1, ETNK1, HSP90B1, RHPN2, PACSIN2, CGN, UBAC2, KIF16B, PPP1R15A, GOLGA2, SLC22A23, B4GALT5, ZBTB20, TBCD,
HDAC4, RBM26, AFF1, IGF1R, MGAT5, SERINC5, MLPH, RNF43, PTEN, NEDD9, LRBA, ANXA11, CREBRF, CEP95, ARHGEF38, CMPK1, UGCG, ARGLU1, MINDY2, TBL1XR1, ZMYM2, CENPF, ACBD3, MXI1, TPX2

Decreased expression (100):
- B2M (beta-2-microglobulin)
- GAPDH (glyceraldehyde-3-phosphate dehydrogenase)
- TPT1 (tumor protein, translationally-controlled 1)
- LCN2 (lipocalin 2)
- IFI6 (interferon alpha inducible protein 6)
- GCLC (glutamate-cysteine ligase catalytic subunit)
- EGR1 (early growth response 1)
- LYZ (lysozyme)
- STAT1 (signal transducer and activator of transcription 1)
- MX2 (MX dynamin like GTPase 2)
- HSPA5 (heat shock protein family A (Hsp70) member 5)
- ACTG1 (actin gamma 1)
- HLA-B (major histocompatibility complex, class I, B)
- IFI27 (interferon alpha inducible protein 27)
- EPSTI1 (epithelial stromal interaction 1)
- IFIT3 (interferon induced protein with tetratricopeptide repeats 3)
- PLSCR2 (phospholipid scramblase 2)
- PARP14 (poly(ADP-ribose) polymerase family member 14)
- PTMA (prothymosin alpha)
- TMSB10 (thymosin beta 10)
- RPS6 (ribosomal protein S6)
- RNF213 (ring finger protein 213)
- HSP90AA1 (heat shock protein 90 alpha family class A member 1)
- PKM (pyruvate kinase M1/2)
- RPL23 (ribosomal protein L23)
- PERP (p53 apoptosis effector related to PMP22)
- RIGI (RNA sensor RIG-I)
- SP100 (SP100 nuclear body protein)
- IFIT2 (interferon induced protein with tetratricopeptide repeats 2)
- FTL (ferritin light chain)
- RPL35A (ribosomal protein L35a)
- ANXA2 (annexin A2)
- TM4SF19 (transmembrane 4 L six family member 19)
- XAF1 (XIAP associated factor 1)
- CST3 (cystatin C)
- PGK1 (phosphoglycerate kinase 1)
- RPL34 (ribosomal protein L34)
- TM4SF1 (transmembrane 4 L six family member 1)
- PLA2G2A (phospholipase A2 group IIA)
- C6orf132 (chromosome 6 open reading frame 132)
- RPLP1 (ribosomal protein lateral stalk subunit P1)
- NPSR1 (neuropeptide S receptor 1)
- YWHAB (tyrosine 3-monooxygenase/tryptophan 5-monooxygenase activation protein beta)
- HCN1 (hyperpolarization activated cyclic nucleotide gated potassium channel 1)
- ZSWIM6 (zinc finger SWIM-type containing 6)
- SLC38A1 (solute carrier family 38 member 1)
- POTEF (POTE ankyrin domain family member F)
- CYP3A5 (cytochrome P450 family 3 subfamily A member 5)
- RSAD2 (radical S-adenosyl methionine domain containing 2)
- NT5C3A (5'-nucleotidase, cytosolic IIIA)
- RPS19 (ribosomal protein S19)
- MT2A (metallothionein 2A)
- IFITM3 (interferon induced transmembrane protein 3)
- INTS6 (integrator complex subunit 6)
- S100A10 (S100 calcium binding protein A10)
- RAB7A (RAB7A, member RAS oncogene family)
- S100A6 (S100 calcium binding protein A6)
- AREG (amphiregulin)
- RPS24 (ribosomal protein S24)
- CTNNA1 (catenin alpha 1)
- RPL31 (ribosomal protein L31)
- DDX60L (DExD/H-box 60 like)
- IER3 (immediate early response 3)
- LOC102724023 (glutamine amidotransferase class 1 domain containing 3B)
- PMP22 (peripheral myelin protein 22)
- RPS8 (ribosomal protein S8)
- TXNRD1 (thioredoxin reductase 1)
- RPLP2 (ribosomal protein lateral stalk subunit P2)
- ISG15 (ISG15 ubiquitin like modifier)
- LOC112694756 (uncharaterized LOC112694756)
- FNDC3B (fibronectin type III domain containing 3B)
- RPLP0 (ribosomal protein lateral stalk subunit P0)
- HKDC1 (hexokinase domain containing 1)
- DDX60 (DExD/H-box helicase 60)
- S100P (S100 calcium binding protein P)
- MX1 (MX dynamin like GTPase 1)
- SLC38A2 (solute carrier family 38 member 2)
- NABP1 (nucleic acid binding protein 1)
- EFNB2 (ephrin B2)
- HLA-C (major histocompatibility complex, class I, C)
- TSHZ2 (teashirt zinc finger homeobox 2)
- TPI1 (triosephosphate isomerase 1)
- CTSD (cathepsin D)
- RPS27 (ribosomal protein S27)
- CATSPERB (catsper channel auxiliary subunit beta)
- ABLIM1 (actin binding LIM protein 1)
- POF1B (POF1B actin binding protein)
- RPS25 (ribosomal protein S25)
- TFF3 (trefoil factor 3)
- ITGA2 (integrin subunit alpha 2)
- PITPNC1 (phosphatidylinositol transfer protein cytoplasmic 1)
- S100A11 (S100 calcium binding protein A11)
- IFIH1 (interferon induced with helicase C domain 1)
- RPL7L1 (ribosomal protein L7 like 1)
- SERPINB1 (serpin family B member 1)
- RPL37A (ribosomal protein L37a)
- STS (steroid sulfatase)
- ERN1 (endoplasmic reticulum to nucleus signaling 1)
- WARS1 (tryptophanyl-tRNA synthetase 1)
- ZNFX1 (zinc finger NFX1-type containing 1)
